Organism: Homo sapiens
Source: Harmonizome dataset DeepCoverMOA Drug Mechanisms of Action
Set type: drug perturbation
Association: gene-small molecule associations by differential expression of gene following small molecule perturbation
Measurement: protein expression by mass spectrometry

High expression (99):
PLEKHH2, OSBPL1A, TROAP, HPX, NDUFAB1, ALPK3, HBB, BAG4, SLC6A8, PDGFC, LIPH, NLGN2, CD63, BLTP2, CDC25B, VASN, FGG, UQCRH, BOD1, IFITM3, COMMD6, LSM3, STMN2, ZNF205, CHN1,
CCDC150, IGFBP5, HEXIM2, BRK1, HOXB4, ST3GAL6, SYNE1, MYCBP, ZNF791, KLHL22, EIF4EBP1, TOMM5, CIB1, SHC4, TMCO6, PROSER3, MRPL50, BRD7, WASHC3, ADGRG1, DBI, EIF4EBP2, PLK4, UROS, PCLO,
NCOA4, RGS12, FGA, ADAM22, SERPING1, ZFAND2A, HGH1, BOLA1, LZTS1, MAST2, TNNI3K, BORCS5, CLTA, TIMM9, ANTXR1, SPATA33, MAGEB1, RAB5IF, FGB, CDC26, ANP32E, TPM1, HINT1, ITGB3BP, GRTP1,
CASP9, SS18, TPM4, MRPL12, CALM2, DUSP14, MSX1, MXRA7, CLOCK, ZNF761, COX5A, BORA, GALNT11, ZDHHC2, ERH, AAMDC, TMPO, PDE5A, SAYSD1, XTBD1, ZBTB6, COMTD1, ENO1, PPP1R2B

Low expression (100):
- KMT2B (lysine methyltransferase 2B)
- ZC3H12C (zinc finger CCCH-type containing 12C)
- ADCY10 (adenylate cyclase 10)
- NEB (nebulin)
- BHLHA15 (basic helix-loop-helix family member a15)
- ATP8B2 (ATPase phospholipid transporting 8B2)
- KLF2 (KLF transcription factor 2)
- DFFB (DNA fragmentation factor subunit beta)
- BHLHE40 (basic helix-loop-helix family member e40)
- MIDN (midnolin)
- METTL6 (methyltransferase 6, tRNA N3-cytidine)
- PCBD2 (pterin-4 alpha-carbinolamine dehydratase 2)
- GPANK1 (G-patch domain and ankyrin repeats 1)
- SLC4A3 (solute carrier family 4 member 3)
- F8 (coagulation factor VIII)
- SLC25A38 (solute carrier family 25 member 38)
- FBXL14 (F-box and leucine rich repeat protein 14)
- ZNF729 (zinc finger protein 729)
- DMTN (dematin actin binding protein)
- KLHL23 (kelch like family member 23)
- LEPROTL1 (leptin receptor overlapping transcript like 1)
- PPARD (peroxisome proliferator activated receptor delta)
- TTC17 (tetratricopeptide repeat domain 17)
- TAF1D (TATA-box binding protein associated factor, RNA polymerase I subunit D)
- HELB (DNA helicase B)
- CDKN1B (cyclin dependent kinase inhibitor 1B)
- LRIG2 (leucine rich repeats and immunoglobulin like domains 2)
- RUNX3 (RUNX family transcription factor 3)
- TRAF3IP2 (TRAF3 interacting protein 2)
- NRM (nurim)
- TEPSIN (TEPSIN adaptor related protein complex 4 accessory protein)
- ZRANB3 (zinc finger RANBP2-type containing 3)
- HNRNPC (heterogeneous nuclear ribonucleoprotein C)
- HSPH1 (heat shock protein family H (Hsp110) member 1)
- ING4 (inhibitor of growth family member 4)
- SGCB (sarcoglycan beta)
- ZNF646 (zinc finger protein 646)
- SKIL (SKI like proto-oncogene)
- NOLC1 (nucleolar and coiled-body phosphoprotein 1)
- MAFK (MAF bZIP transcription factor K)
- SGSH (N-sulfoglucosamine sulfohydrolase)
- TMEM98 (transmembrane protein 98)
- PLAUR (plasminogen activator, urokinase receptor)
- GTF2IRD1 (GTF2I repeat domain containing 1)
- METTL25 (methyltransferase like 25)
- PBLD (phenazine biosynthesis like protein domain containing)
- RNF4 (ring finger protein 4)
- GLI2 (GLI family zinc finger 2)
- TMEM263 (transmembrane protein 263)
- SFXN5 (sideroflexin 5)
- CNTNAP3 (contactin associated protein family member 3)
- RPGR (retinitis pigmentosa GTPase regulator)
- TCOF1 (treacle ribosome biogenesis factor 1)
- PRKAB2 (protein kinase AMP-activated non-catalytic subunit beta 2)
- HES1 (hes family bHLH transcription factor 1)
- MAGEF1 (MAGE family member F1)
- SLC35B1 (solute carrier family 35 member B1)
- VMA21 (vacuolar ATPase assembly factor VMA21)
- TNFRSF21 (TNF receptor superfamily member 21)
- CTTNBP2 (cortactin binding protein 2)
- ABITRAM (actin binding transcription modulator)
- TMEM222 (transmembrane protein 222)
- NET1 (neuroepithelial cell transforming 1)
- ZNF655 (zinc finger protein 655)
- CCDC34 (coiled-coil domain containing 34)
- PKNOX1 (PBX/knotted 1 homeobox 1)
- HELQ (helicase, POLQ like)
- PPHLN1 (periphilin 1)
- POLR2H (RNA polymerase II, I and III subunit H)
- CNTN1 (contactin 1)
- ERN1 (endoplasmic reticulum to nucleus signaling 1)
- IGFBP6 (insulin like growth factor binding protein 6)
- SGTB (small glutamine rich tetratricopeptide repeat co-chaperone beta)
- NR4A1 (nuclear receptor subfamily 4 group A member 1)
- MTA1 (metastasis associated 1)
- EMP3 (epithelial membrane protein 3 (MAM blood group))
- ADGRA3 (adhesion G protein-coupled receptor A3)
- LRRC58 (leucine rich repeat containing 58)
- EFCAB7 (EF-hand calcium binding domain 7)
- PCBD1 (pterin-4 alpha-carbinolamine dehydratase 1)
- ATP8B1 (ATPase phospholipid transporting 8B1)
- SLC25A37 (solute carrier family 25 member 37)
- RAB30 (RAB30, member RAS oncogene family)
- LAMA3 (laminin subunit alpha 3)
- MTMR10 (myotubularin related protein 10)
- SARAF (store-operated calcium entry associated regulatory factor)
- PET100 (PET100 cytochrome c oxidase chaperone)
- MSANTD4 (Myb/SANT DNA binding domain containing 4 with coiled-coils)
- CMPK2 (cytidine/uridine monophosphate kinase 2)
- KMT5C (lysine methyltransferase 5C)
- BTBD9 (BTB domain containing 9)
- SLC2A3 (solute carrier family 2 member 3)
- NAP1L1 (nucleosome assembly protein 1 like 1)
- PRUNE2 (prune homolog 2 with BCH domain)
- OLFML3 (olfactomedin like 3)
- ROGDI (rogdi atypical leucine zipper)
- LCP1 (lymphocyte cytosolic protein 1)
- KLHL15 (kelch like family member 15)
- DAPK1 (death associated protein kinase 1)
- IGFBP3 (insulin like growth factor binding protein 3)

Gene list: BACE1_In
Link: https://pubchem.ncbi.nlm.nih.gov/compound/5287532
